# Vitamin K4_SW48

Organism: Homo sapiens
Source: Harmonizome dataset Tahoe Therapeutics Tahoe 100M Perturbation Atlas
Set type: drug perturbation
Association: gene-drug perturbation associations by differential expression of gene following drug perturbation
Measurement: gene expression by RNA-seq

Vitamin K4 perturbation in SW48 cell line (Tahoe Therapeutics)

Increased expression (100):
- CD55 (CD55 molecule (Cromer blood group))
- LMO7 (LIM domain 7)
- HDAC2 (histone deacetylase 2)
- ANXA1 (annexin A1)
- PDLIM5 (PDZ and LIM domain 5)
- SERINC5 (serine incorporator 5)
- OSBPL3 (oxysterol binding protein like 3)
- MBNL1 (muscleblind like splicing regulator 1)
- DSPP (dentin sialophosphoprotein)
- KLF3 (KLF transcription factor 3)
- RAB10 (RAB10, member RAS oncogene family)
- PPFIBP1 (PPFIB scaffold protein 1)
- RAD51B (RAD51 paralog B)
- CTDSPL (CTD small phosphatase like)
- OXR1 (oxidation resistance 1)
- ZCCHC7 (zinc finger CCHC-type containing 7)
- TANC1 (tetratricopeptide repeat, ankyrin repeat and coiled-coil containing 1)
- LRP8 (LDL receptor related protein 8)
- NFIA (nuclear factor I A)
- SLCO1B3 (solute carrier organic anion transporter family member 1B3)
- GPHN (gephyrin)
- CD36 (CD36 molecule (CD36 blood group))
- UBE3C (ubiquitin protein ligase E3C)
- BDP1 (BDP1 general transcription factor IIIB subunit)
- VCL (vinculin)
- MTHFD1L (methylenetetrahydrofolate dehydrogenase (NADP+ dependent) 1 like)
- HPGD (15-hydroxyprostaglandin dehydrogenase)
- ITPRID2 (ITPR interacting domain containing 2)
- IMMP2L (inner mitochondrial membrane peptidase subunit 2)
- NAA25 (N-alpha-acetyltransferase 25, NatB auxiliary subunit)
- FRAS1 (Fraser extracellular matrix complex subunit 1)
- STT3B (STT3 oligosaccharyltransferase complex catalytic subunit B)
- WDR43 (WD repeat domain 43)
- MPRIP (myosin phosphatase Rho interacting protein)
- BCL2L1 (BCL2 like 1)
- CLDND1 (claudin domain containing 1)
- ERC1 (ELKS/RAB6-interacting/CAST family member 1)
- DOCK5 (dedicator of cytokinesis 5)
- GIGYF2 (GRB10 interacting GYF protein 2)
- PTK2 (protein tyrosine kinase 2)
- SLC4A7 (solute carrier family 4 member 7)
- PPP2R2A (protein phosphatase 2 regulatory subunit Balpha)
- GDF15 (growth differentiation factor 15)
- AKAP13 (A-kinase anchoring protein 13)
- UBAP2 (ubiquitin associated protein 2)
- MTUS1 (microtubule associated scaffold protein 1)
- RAPGEF5 (Rap guanine nucleotide exchange factor 5)
- IGFBP3 (insulin like growth factor binding protein 3)
- FAT1 (FAT atypical cadherin 1)
- OSBPL10 (oxysterol binding protein like 10)
- CD46 (CD46 molecule)
- NFXL1 (nuclear transcription factor, X-box binding like 1)
- TUT4 (terminal uridylyl transferase 4)
- RALGAPA1 (Ral GTPase activating protein catalytic subunit alpha 1)
- SLC2A1 (solute carrier family 2 member 1)
- RNF145 (ring finger protein 145)
- BIRC6 (baculoviral IAP repeat containing 6)
- SREK1 (splicing regulatory glutamic acid and lysine rich protein 1)
- TCERG1 (transcription elongation regulator 1)
- RUNX2 (RUNX family transcription factor 2)
- TTC17 (tetratricopeptide repeat domain 17)
- EVA1C (eva-1 homolog C)
- RBM26 (RNA binding motif protein 26)
- AOPEP (aminopeptidase O (putative))
- TBC1D5 (TBC1 domain family member 5)
- PPP1R9A (protein phosphatase 1 regulatory subunit 9A)
- NR4A1 (nuclear receptor subfamily 4 group A member 1)
- ADGRA3 (adhesion G protein-coupled receptor A3)
- TNRC6B (trinucleotide repeat containing adaptor 6B)
- NAALADL2 (N-acetylated alpha-linked acidic dipeptidase like 2)
- EIF4G1 (eukaryotic translation initiation factor 4 gamma 1)
- CEP152 (centrosomal protein 152)
- USP34 (ubiquitin specific peptidase 34)
- SND1 (staphylococcal nuclease and tudor domain containing 1)
- PUM3 (pumilio RNA binding family member 3)
- LAMA4 (laminin subunit alpha 4)
- ARHGAP42 (Rho GTPase activating protein 42)
- REV3L (REV3 like, DNA directed polymerase zeta catalytic subunit)
- ZNF146 (zinc finger protein 146)
- NF1 (neurofibromin 1)
- CUX1 (cut like homeobox 1)
- FAM3C (FAM3 metabolism regulating signaling molecule C)
- YLPM1 (YLP motif containing 1)
- MAP4 (microtubule associated protein 4)
- TOP1 (DNA topoisomerase I)
- B4GALNT3 (beta-1,4-N-acetyl-galactosaminyltransferase 3)
- FAR1 (fatty acyl-CoA reductase 1)
- SMCHD1 (structural maintenance of chromosomes flexible hinge domain containing 1)
- ANXA3 (annexin A3)
- LRPPRC (leucine rich pentatricopeptide repeat containing)
- RBM25 (RNA binding motif protein 25)
- TNS3 (tensin 3)
- THSD4 (thrombospondin type 1 domain containing 4)
- SLC5A3 (solute carrier family 5 member 3)
- SHROOM3 (shroom family member 3)
- KIF16B (kinesin family member 16B)
- PUM2 (pumilio RNA binding family member 2)
- HIBADH (3-hydroxyisobutyrate dehydrogenase)
- MDN1 (midasin AAA ATPase 1)
- EIF4G3 (eukaryotic translation initiation factor 4 gamma 3)

Decreased expression (100):
GAPDH, HSPA5, PTMA, HSP90AA1, ACTG1, IER3, TMSB10, HSP90AB1, AREG, UBC, EEF2, RPS6, HSP90B1, AHNAK, RPS27A, TPT1, RPS8, ENO1, EZR, HILPDA, RPS24, RPL34, NDRG1, RPS3, ERO1A,
RPL35A, RPLP1, RPL5, RPL9, RPS12, RPL23, RPL37A, PHLDA1, ATXN1, PDIA3, RPL36, RPL12, RPLP2, NR4A2, NPM1, ARL6IP1, BIRC3, RPL26, LOC112694756, PKM, P4HA1, S100A10, RPS19, RPL19, SGPP2,
EIF1, RPS5, RPS29, S100A6, CANX, CALU, ITGA2, RPS25, RPL8, ZFP36L1, EGR1, HSPA8, RPS13, PCBP2, KDM3A, SET, MT2A, CALR, RPS2, EIF4A1, TAX1BP1, RPL31, FLNA, RPL11, FTL,
POTEF, P4HB, RPS4X, DDIT4, ITPKC, RPS17, CD44, HMGA1, RPL15, ZNF292, SERPINB1, HSPA9, PDE4B, ITGB4, RPL35, RPLP0, MYO5B, PABPC1, YWHAZ, GBE1, SEPTIN7, RPS11, RPS15, RPL7A, LDHA
